Set: LJP009 HEPG2 24H-CC-401-10
Species: Homo sapiens
Database: Enrichr library LINCS L1000 Chem Pert
Set type: genes differentially expressed after treatment with a drug or compound
Resource: https://clue.io/

Up-regulated or higher (31):
- ACSL1 (acyl-CoA synthetase long chain family member 1)
- AQP9 (aquaporin 9)
- ATF3 (activating transcription factor 3)
- CAV2 (caveolin 2)
- CDC20 (cell division cycle 20)
- COCH (cochlin)
- DDB2 (damage specific DNA binding protein 2)
- DDIT4 (DNA damage inducible transcript 4)
- GAS6 (growth arrest specific 6)
- GATA3 (GATA binding protein 3)
- GPNMB (glycoprotein nmb)
- GPR137B (G protein-coupled receptor 137B)
- GREM1 (gremlin 1, DAN family BMP antagonist)
- H2BC8 (H2B clustered histone 8)
- HOMER3 (homer scaffold protein 3)
- HTATIP2 (HIV-1 Tat interactive protein 2)
- KIF20A (kinesin family member 20A)
- LOX (lysyl oxidase)
- MCOLN1 (mucolipin TRP cation channel 1)
- MS4A4A (membrane spanning 4-domains A4A)
- NEFL (neurofilament light chain)
- NNMT (nicotinamide N-methyltransferase)
- PDGFC (platelet derived growth factor C)
- RET (ret proto-oncogene)
- RGS1 (regulator of G protein signaling 1)
- RPS27L (ribosomal protein S27 like)
- S100A2 (S100 calcium binding protein A2)
- TFAP2B (transcription factor AP-2 beta)
- XIST (X inactive specific transcript)
- ZMAT3 (zinc finger matrin-type 3)
- ZNF91 (zinc finger protein 91)

Down-regulated or lower (45):
ABCC6, ACTG2, CD200, CD24, CDK1, CKAP4, COL15A1, COL1A2, COL3A1, CRIP1, EIF5A, FGL2, FMOD, FZD10, HAT1, HMGA2, ID4, IFIT1, IGF1, IGFBP5, LOC100505650, LPAR6, MATN2, MMP12, MYCBP,
PDGFRA, PECR, PGAM1, PLAT, POLG2, POU2AF1, RELN, SCGB1D2, SCGB2A1, SCRG1, SELENBP1, SST, STC1, TFPI2, TGFBI, TM4SF1, TMEM243, TOP2A, TUSC3, UBE2C
